# CPC009 MCF7 24H-BRD-K82580504-10.0

Organism: Homo sapiens
Source: Enrichr library LINCS L1000 Chem Pert
Set type: genes differentially expressed after treatment with a drug or compound
Resource: https://clue.io/

Up-regulated or higher (74):
AAGAB ABCA5 ABCA6 ACSF2 ADAP1 ADH5 AOX1 APEH ASAP2 ASMTL ASPH ASPN ATOSB ATP6V1E1 BABAM2 BNC2 BRCA2 C12orf43 CA14 CACNG4 CALM1 CCL5 CDC14A CDH3 CLN8
CRB1 DAPK1 DERA DKK3 DNAJC6 DVL2 EHMT1 EPB41L1 FEZ2 FHL1 FZD1 GMPPA GPR65 HSPH1 IFNA21 ITPK1 KAT6B MBNL1 MELK MRFAP1L1 NAV2 NOX1 NPAS2 NPHP4 NPRL3
NR0B2 PGM1 PLSCR2 PLXNB2 PRDX3 PRX PSORS1C2 PTGDR REEP4 RNASEH2A RPA1 SERPINA6 SHTN1 SIKE1 SLC29A1 SNCA SOS2 SSTR3 TCF12 XPNPEP1 ZNF132 ZNHIT1 ZPBP ZRSR2

Down-regulated or lower (84):
- ACTG1 (actin gamma 1)
- CISD1 (CDGSH iron sulfur domain 1)
- ACAT2 (acetyl-CoA acetyltransferase 2)
- TICAM1 (TIR domain containing adaptor molecule 1)
- CMPK1 (cytidine/uridine monophosphate kinase 1)
- DNPH1 (2'-deoxynucleoside 5'-phosphate N-hydrolase 1)
- TSPAN6 (tetraspanin 6)
- DLGAP1 (DLG associated protein 1)
- ADRB2 (adrenoceptor beta 2)
- CDKN2A (cyclin dependent kinase inhibitor 2A)
- ZSCAN5A (zinc finger and SCAN domain containing 5A)
- FLI1 (Fli-1 proto-oncogene, ETS transcription factor)
- AKAP17A (A-kinase anchoring protein 17A)
- ARSD (arylsulfatase D)
- GTF2E1 (general transcription factor IIE subunit 1)
- GNG11 (G protein subunit gamma 11)
- WASHC4 (WASH complex subunit 4)
- CASP2 (caspase 2)
- DHRS2 (dehydrogenase/reductase 2)
- DFFB (DNA fragmentation factor subunit beta)
- ZWILCH (zwilch kinetochore protein)
- DUSP4 (dual specificity phosphatase 4)
- EPB41L1 (erythrocyte membrane protein band 4.1 like 1)
- TMCO1 (transmembrane and coiled-coil domains 1)
- AHCYL2 (adenosylhomocysteinase like 2)
- ZNF329 (zinc finger protein 329)
- ADAM10 (ADAM metallopeptidase domain 10)
- LINC00588 (long independently transcribed non-coding RNA 588)
- CA5BP1 (carbonic anhydrase 5B pseudogene 1)
- ZNF586 (zinc finger protein 586)
- FOS (Fos proto-oncogene, AP-1 transcription factor subunit)
- KANSL2 (KAT8 regulatory NSL complex subunit 2)
- NRAS (NRAS proto-oncogene, GTPase)
- CPNE3 (copine 3)
- PTK2B (protein tyrosine kinase 2 beta)
- COPZ1 (coat protein complex I subunit zeta 1)
- DLEC1 (DLEC1 cilia and flagella associated protein)
- NPEPL1 (aminopeptidase like 1)
- DENND3 (DENN domain containing 3)
- DDOST (dolichyl-diphosphooligosaccharide--protein glycosyltransferase non-catalytic subunit)
- LSR (lipolysis stimulated lipoprotein receptor)
- INPP1 (inositol polyphosphate-1-phosphatase)
- RAI14 (retinoic acid induced 14)
- ARHGAP35 (Rho GTPase activating protein 35)
- ZSCAN18 (zinc finger and SCAN domain containing 18)
- ENO1 (enolase 1)
- CDK13 (cyclin dependent kinase 13)
- PIN1 (peptidylprolyl cis/trans isomerase, NIMA-interacting 1)
- NOTCH1 (notch receptor 1)
- ATP6V0A2 (ATPase H+ transporting V0 subunit a2)
- FBRS (fibrosin)
- MTCL1 (microtubule crosslinking factor 1)
- APOOL (apolipoprotein O like)
- CD40 (CD40 molecule)
- PTGER4 (prostaglandin E receptor 4)
- ANXA11 (annexin A11)
- CIRBP (cold inducible RNA binding protein)
- EN1 (engrailed homeobox 1)
- BRCA2 (BRCA2 DNA repair associated)
- NOP16 (NOP16 nucleolar protein)
- MRPS16 (mitochondrial ribosomal protein S16)
- MRPS2 (mitochondrial ribosomal protein S2)
- KNOP1 (lysine rich nucleolar protein 1)
- ATN1 (atrophin 1)
- DPY19L2P2 (DPY19L2 pseudogene 2)
- BCLAF1 (BCL2 associated transcription factor 1)
- DOCK6 (dedicator of cytokinesis 6)
- CD207 (CD207 molecule)
- E2F3 (E2F transcription factor 3)
- ZSCAN2 (zinc finger and SCAN domain containing 2)
- CTSS (cathepsin S)
- CR1 (complement C3b/C4b receptor 1 (Knops blood group))
- GLIPR1 (GLI pathogenesis related 1)
- ARHGAP33 (Rho GTPase activating protein 33)
- COG7 (component of oligomeric golgi complex 7)
- ZSWIM1 (zinc finger SWIM-type containing 1)
- FBXL15 (F-box and leucine rich repeat protein 15)
- AP1S1 (adaptor related protein complex 1 subunit sigma 1)
- FAM149B1 (family with sequence similarity 149 member B1)
- BTF3 (basic transcription factor 3)
- GNAS (GNAS complex locus)
- ALDH7A1 (aldehyde dehydrogenase 7 family member A1)
- UFM1 (ubiquitin fold modifier 1)
- CCNC (cyclin C)
